Mapping Allelome Tissue-Specific Allelic GSE75957 7
Mus musculus, Enrichr library RNAseq Automatic GEO Signatures Mouse

Study: GSE75957
Set type: genes differentially expressed between conditions of a GEO RNA-seq study

Up-regulated or higher (250):
1700064H15Rik, 2410024N13Rik, 4930453N24Rik, 7530428D23Rik, Adtrp, Ahctf1, Aldh1a3, Alms1, Angptl3, Ankef1, Anp32-ps, Armc2, Ascc3, Atm, AU041133, AY074887, B130006D01Rik, B230307C23Rik, BC030499, Bcat1, Bglap3, Birc6, Btaf1, C5ar2, CAAA01147332.1,
Ccdc107, Ccdc30, Ccdc63, Ccdc88a, Ccl5, Ccser1, Cdkal1, Cela2a, Cenpc1, Cfap97d2, Chic1, Cimip5, Clasp2, Clec12a, Clec2d, Col10a1, Cop1, Cox16, Creb5, Csde1, Ctla2a, Ctrc, Cyp17a1, Cyp2j5, D16Ertd472e,
Cr2, Dennd10, Dnah14, Drc1, E030018B13Rik, Ednrb, Eid3, Enpp1, Eprs1, Esp6, Exoc5, F13a1, Fam236f, Fat1, Fcer2a, Fer, Fmr1nb, Foxn2, Glcci1, Gls, Gm10097, Gm10177, Gm1043, Gm10842, GM10974,
Gm10985, GM11027, Gm11653, Gm12103, Gm12106, Gm12439, Gm12529, Gm13002, Gm13255, Gm13608, Gm14212, Gm14391, Gm14410, Gm14569, Gm14848, Gm15185, Gm15812, Gm15916, Gm16125, Gm16588, Gm17137, Gm17174, GM17374, GM17420, GM17661,
Gm17956, Gm18128, Gm18422, Gm18821, Gm18988, Gm21156, Gm21769, Gm2223, Gm2399, Gm2531, Gm26920, Gm27006, Gm28437, Gm28438, Gm29036, Gm29666, Gm3164, Gm3194, Gm3383, Gm3973, Gm43967, Gm44245, Gm44922, Gm45032, Gm4791,
Gm5526, Gm5784, Gm6211, Gm7816, Gm8367, Gm9806, Golt1b, Gpr18, Gpr183, Gpr21, Greb1l, Grik4, Grip2, Grm5, Gsdmcl2, Gsdme, Gtf2a1, H2bc4, Haus8, Hmgn2-ps, Homer1, Il17f, Il18rap, Insyn2a, Itga1,
Kbtbd8, Kctd4, Kdm6a, Klhl11, Klhl28, Klhl32, Larp4, Lrrc4, Lrrc74b, Lrtm1, Mgat4c, Mrpl23-ps1, Ms4a4b, mt-Atp8, Mterf3, Mtrnr2l7, Nav3, Nbas, Necab1, Nkx1-2, Nlrp12, Nopchap1, Nostrin, Nufip2, Nup98,
Odad1, Opn1sw, Orc4, Oscp1, Pals2, Pank3, Pcsk2, Phip, Pibf1, Pik3c2a, Pnpla1, Prex2, Prl2c1, Prokr2, Prss55, Ptar1, Ptbp2, Ptgs2, Ptprc, Ptprr, Pycard, Rab27b, Ranbp2, Rbm15, Rbm4,
Rc3h2, Reg2, Rimbp2, Rnf225, RP24-502D8.3, Rpl10-ps3, Rpl31-ps8, Rps26-ps1, Rsph3a, Sell, Setx, Six4, Six6, Skint4, Gda, Slc7a11, Slc7a14, Slfn9, Srp9, Stap1, Star, Strbp, Taf7, Tasor2, Tiparp,
Tma7-ps, Tmprss11a, Tnfrsf13c, Tnpo1, Ubb-ps, Ube3a, Uggt2, Upb1, Usp9x, Vps50, Washc4, Xpnpep2, Zbtb11, Zbtb35, Zfp1001, Zfp1003, Zfp267, Zfp280d, Zfp708, Zfp781a, Zfp800, Zfp92, Zfp97, Zfp979, Zkscan1

Down-regulated or lower (250):
5730507C01Rik, Abcd4, AC152063.15, AC245272.1, Acsf2, Actg-ps1, Adcy6, Adrb1, AI661453, Anapc2, Anp32a, Anp32b, Arap3, Arf3, Arhgef1, Atg4a-ps, Atp6v0c, Baiap2l2, Bhlhe40, Bkgd, Brpf3, Ca4, Camta2, Casc3, Ccdc97,
Cherp, Cnnm3, Cox6c2, Crlf1, Cuedc1, Dctn1, Dffa, Dlk1, Dpp9, Dynll2, Eef2-ps2, Eif5al3-ps, Eml2, Emp2, Eng, Etfa, Fam193b, Fam53c, Fam98b, Fbrs, Fkbp1a, Ftl2-ps, Gdi1, Gigyf1, Gm10052,
Gm10145, Gm10156, Gm10232, Gm10241, Gm10259, Gm1140, Gm11407, Gm11408, Gm11410, Gm11452, Gm11803, Gm12115, Gm12420, Gm12669, Gm12696, Gm12791, Gm13268, Gm13339, Gm13340, Gm13341, Gm13461, Gm13623, Gm13680, Gm13809, Gm14017,
Gm14692, Gm15427, Gm15428, Gm15542, Gm16042, Gm16380, Gm1848, Gm1866, Gm19587, Gm20056, GM20671, Gm2147, Gm21970, Gm2308, Gm2810, Gm3375, Gm3436, Gm35106, Gm4076, Gm43369, Gm43442, Gm4374, Gm43743, Gm43841, Gm4459,
Gm4462, Gm44911, Gm4784, Gm4875, Gm4989, Gm5075, Gm5148, Gm5421, Gm5422, Gm5539, Gm5564, Gm5776, Gm5835, Gm5855, Gm5909, Gm5912, Gm6039, Gm6085, Gm6548, Gm6580, Gm6916, Gm7407, Gm7809, Gm7984, Gm8494,
Gm8615, Gm8741, Gm8806, Gm8826, Gm9761, Gm9790, Gm9892, Gnb1, Gtf2i, H2-T5, Hdac7, Hnrnpd, Hnrnpm, Hs3st1, Hsp25-ps1, Hspa9-ps1, Igdcc3, Impdh1, Inf2, Ip6k2, Kat14, Kdg4-ps1, Kif1c, Klhl26, Kmt2b,
Krt78, Large2, Las1l, Leng8, Lpcat3, Lrp5, Map2k3, Mark4, Mbd6, Micall1, Mink1, Mnt, Muc1, Ncor2, Nfic, Nphs1, Sf1, Parvb, Pax2, Pcbp1, Pfdn2, Phgdh-ps1, Pigt, Plp2rt, Plvap,
Pnn, Polr3c, Pom121, Ppp1r13l, Ppp1r2-ps4, Ppp1r37, Prpf38b, Prr12, Prr5, Prrc2b, Ptpn23, R3hdm4, Rbx1-ps, Ripor1, Rnasek, Rnf44, RP23-325D10.3, RP23-348F1.1, Rpl15-ps3, Rpl19-ps12, Rpl23a-ps3, Rpl28-ps1, Rpl39-ps1, Rpl7a-ps5, Rps15-ps2,
Rps15a-ps7, Rps2, Rps25-ps1, Rps4x-ps, Rraga, Rtraf-ps, Safb, Safb2, Sarm1, Selenok-ps8, Sema3g, Setd1b, Sh3bp5, Shank3, Six2, Slc2a3, Slc30a2, Slc35c1, Slc68a1, Slc9a1, Slco1a6, Snai1, Spint2, St3gal5, Stx1b,
Stx4a, Syna, Taf15, Tbkbp1, Tcf7l1, Tdg-ps, Tead3, Tgfb1i1, Tmc8, Tmem106a, Tmem94, Tob2, Tox2, Trim62, Tspan10, Tubb4a, Ubap2, Wnk4, Xlr3c, Xlr3d-ps, Zfp319, Zfp36l1, Zfp36l3, Zfp703, Sp2
